Organism: Homo sapiens
Source: CM4AI KOLF21J CRISPRi Gene Perturbation Atlas, Harmonizome

Up-regulated genes (234):
DPPA4, SMO, CSTL1, SPDYE16, TGM1, SVOP, FAM3D, P2RX7, CPB2, ZBED6, EXTL1, GUCY2D, RNASE6, SPP2, CXCL16, SLC22A6, MYOM2, CLMN, TUBA3D, LBHD2, LOC124903233, SAMD5, NPPC, MSANTD5, SLC25A52,
RXFP1, BTNL8, H2BK1, CELA3B, MYOC, RNF43, PLA2G5, GBP2, DEFB131B, AKR7L, ABCG8, TRAFD1, CCNI2, ME1, HSD11B1, C11orf42, ARL11, CYP3A43, NUPR1, ALOX5AP, CDH19, LYL1, PCK2, CSTA, CCR3,
CYB561, PRKN, NDRG1, GAS2L2, TMEM275, SHISA3, SPINK9, RD3, FRK, NPAS1, NPIPB9, SLC17A8, GRP, ZAR1L, SLC22A14, KCNK7, MYADML2, LEF1, AFF4, PTGS1, FGF10, TSGA13, ZC2HC1B, SMCO1, FAT2,
PDZK1, ADPRH, LYZL1, ACP4, TPSB2, DLL4, ACOT12, PPP1R3A, VSIG10L2, ISL2, UPK2, CYP2E1, CRX, R3HDM1, GOLGA6L7, FPR2, CIMAP1D, C8orf48, PNOC, PCDHGA4, OR14A2, HTATSF1, DEPP1, RGCC, AQP4,
MSMP, C9orf50, ROM1, MTTP, PKD1, VCPIP1, SLC28A1, CEP128, CPO, PPP3R1, ELFN2, EBF3, RFPL3, FBXO40, ARHGAP20, TAS1R1, METTL21C, SLC30A10, TMEM176B, IL5, SDSL, SLN, KY, ZFTA, CYP2F1,
KCNA6, ARMH2, SAMM50, CALHM4, ZC3H12D, LMNTD1, CCN5, UBOX5, TGM5, GALNT9, NOTO, PDYN, EPX, KCNF1, PDE6C, NYAP2, CD5L, ETV3L, SIRPB2, CABLES1, ENTHD1, MYO1G, SMPD1, GOLGA8J, PLET1,
SLC11A1, BTBD16, CNTN6, CHAF1A, TMEM270, OPRM1, TNFSF9, EDC3, ITGBL1, HLA-DOB, CIB2, ANKRD46, CD33, ATOH7, PABIR1, BABAM1, VWA7, PMP2, SHCBP1L, ABLIM3, HBA2, URAD, ALAS2, CTSK, PLGLB1,
GTF2A1L, PNLIPRP2, B3GALT4, ENTR1, B3GALT2, GMFG, PCDHGB2, FNDC9, AOC1, KCNG2, OPRL1, SCIN, VN1R2, TUBG2, FAM216B, DNAJC30, KRT80, C5AR2, MYL11, SERPINB2, CKM, CRYBG1, HMGCLL1, SLC6A2, CPA2,
MAMDC2, TINAG, ROBO4, KLHL32, OOSP3, FRMPD1, TCF21, FAM131C, FSHR, ETFBKMT, B4GALT1, ORAI1, RXFP2, CDK17, TMEM52B, CSF1R, STMN4, MBLAC1, CABCOCO1, LOXHD1, DAND5, RSPH10B, KLK15, ACP7, PLEK2,
ERVV-2, LARP1B, KRT15, ELOVL3, ALX4, ANGPTL3, MT1E, L3MBTL3, CXCL13

Silenced gene: YARS1
